# AMIGO1

Organism: Homo sapiens
Source: Harmonizome dataset LINCS L1000 CMAP CRISPR Knockout Consensus Signatures
Set type: gene perturbation
Association: gene-gene associations by differential expression of gene A following perturbation of gene B
Measurement: gene expression by L1000 assay

adhesion molecule with Ig-like domain 1.  (NCBI Entrez Gene Database, 57463)

Increased expression (248):
EIF5A, HSPA1A, SSBP2, MT1X, GNAS, HSPB1, IFI6, HS2ST1, EPCAM, QPCT, MT1G, AMIGO2, EIF2S3, CDKN1A, AGR2, TM4SF1, SAT1, MT1H, GNG11, TENT5A, MKNK2, TFPI2, DCLK1, IGFBP5, MT1F,
ISG20, PCP4, MAP7, NEAT1, MT1HL1, RBPMS, KRT18, DLK1, PERP, PIK3R1, ALCAM, ADGRG6, MAGEA3, KLHL24, TCIM, SPINT2, TNFRSF10B, LMO3, SRPX, S100P, TFPI, CHP1, KYNU, IL6ST, HNRNPL,
SNAP25, TGFA, FGG, MAOA, AQP3, GALNT7, SERPINA3, GLDC, KRT7, DNAJA3, FGF13, FLRT3, IRS1, CADM1, CLU, CES1, AKR1C2, NRCAM, ALDH1A1, SPOCK1, ARHGAP29, ALDH3A2, KDM5A, KCNJ16, PDE8B,
TIPARP, NT5E, CCL21, AKR1B10, MT1M, ZMAT3, PLAAT3, TSPAN13, CNN1, ADI1, COCH, RND3, FNDC3B, MT2A, KANK1, LIMS1, FUCA1, CTSA, TSPYL5, CMAHP, FGB, EPS8, MGP, GNG5, MARCKSL1,
TMT1A, ATP1B3, LY75, DKK1, SORBS2, PARP12, CHGB, ST3GAL5, IKZF1, POU2AF1, H2AC6, TAP1, PTP4A1, ENTPD4, SYT1, FN1, SIDT2, GPRC5A, MTUS1, PRSS3, TPD52L1, TMEM158, SCN3A, RPS27L, H2BC5,
BMP2, OLFM4, SPRED2, STK26, TRPM4, CD55, EPB41L4B, CST3, GSK3B, GULP1, DMTF1, CTSE, MEN1, PROM1, BAZ2B, SDC4, MYH11, FHL2, KLF2, FKBP2, OFD1, SMURF2, LOC283683, SERPINA1, MED13L,
OSBPL10, RAP1GAP2, ID1, BTG2, DEPTOR, LAMB1, ATP9A, GADD45A, PDIA3, LTBP2, SLC39A14, AKR1C1, CTSB, CXCL13, PCDH9, PIK3IP1, BBX, SLC24A3, YBX1, DNAJB1, IFI27, CSGALNACT1, NPY1R, CDIPT, BTG1,
FTH1, CTSH, PEG10, STK39, MFSD1, NEFM, HERC6, AKR1C3, KRT19, ARMCX3, MAOB, ADRA2A, SVIL, NFAT5, RRAS2, SCNN1A, PRAME, KLF9, TSC22D1, VEGFC, SLC35D1, CTBS, ASAH1, KCNK1, SQSTM1,
TIMP4, TRIM22, TSPYL2, ATP5F1E, INA, MMP7, RAB13, BST2, HSPH1, COBLL1, HIRA, APLP2, INPP4B, GAL, TNFSF13, TBX3, LPP, GEM, ADIRF, KRT8, GOLGA8A, IGF2BP2, CEPT1, UCP2, HEXB,
CEBPA, HMOX1, LAMA3, DGKA, RAB21, ACSL3, ANGPT1, LAMC1, LPIN1, GPX3, ANXA1, RRAS, MBD2, JAG1, NKX2-1, LAMP1, ATP13A1, ZBTB16, DNAJC1, ECE1, NEBL, SLCO3A1, SCPEP1

Decreased expression (250):
FIS1, ADO, PRDX2, RGCC, CCL4, S100A2, TNNT1, RPS4Y1, SLC4A4, CA2, COL3A1, ENPP2, RTN2, EGR2, RNASE1, FCER1A, CCR2, TTN, ZNF395, CASP1, SPON1, S100A9, MNDA, TNFSF10, MMP10,
NCAPD3, NES, MUC16, CRABP2, EREG, NFKBIE, SAMSN1, GRB7, PEA15, DLGAP5, IFITM2, GATM, TMEM204, NUSAP1, PKM, ITGA4, GINS2, RLN1, MCM2, LY6D, XCL1, SRGN, FGL2, NFATC3, HLA-DQA1,
GSTA4, BIRC5, CDC20, CYTIP, ILF2, POLE2, PGAM1, CLDND1, TNNI1, PSRC1, LAPTM5, COL1A2, SLAMF7, MKNK1, CHN1, MYL1, FXYD6, TNNI2, ASPM, CLC, RUNX3, SEPTIN10, CCNA2, HLA-DRA, MYH2,
MECOM, ALOX5AP, PRC1, S100A7, KLK6, TMEM14A, BPHL, KLHL41, PDZK1, AURKB, KIF20A, CD40, GGH, EVI2A, MB, PSAT1, CD48, MCTP1, LRRC15, ANXA3, PCLAF, MYL2, TUBB3, EPHB2, MCM5,
LIG1, SIRT3, SNCAIP, TRIP13, RAB38, HNMT, SGMS1, LRIG1, CSRP3, ARL3, ECI2, PLAT, CLNS1A, GOLM1, SST, STK10, THY1, PTN, MYL11, PDGFRA, CDH11, RBM3, PBK, ITGAM, ITGB2,
TMSB15A, MYBPC2, FGFR3, SLN, DCK, RFC2, SLC6A8, TK1, PTPRC, EMC2, IL17RB, VPS72, CLIP2, COG7, SMARCD3, RYR1, HOXB2, VANGL1, LST1, TRAF1, LYPD1, PI3, ERBB4, LAPTM4B, TPM3,
HACD3, BBOX1, ARID4A, AQP9, IMPA2, CAMK1, TNNC2, TPBG, STMN1, IFITM3, LY6H, CIT, CDKN3, SNRPB, NHERF1, TFDP1, MCM6, PLAGL1, PDZD2, DOK5, HMGB2, SPARCL1, PAICS, PAFAH1B1, CDCA3,
HLA-DRB1, PUF60, PYCARD, RNASEH2A, BPGM, EEF1A2, RBX1, CDC14B, KLHDC3, NIP7, HLA-DPA1, GZMB, MRPL16, ESPL1, GPR183, SLC2A4RG, GPR65, CYP2J2, IDH2, LTB, CENPF, JPT1, CBX1, LSP1, KCTD12,
MYCL, LGALS1, CALHM2, CDC42BPB, RHOA, KCNJ2, BATF3, TCEAL9, CCR5, RLN2, ACTN2, SERPINB3, BYSL, PDZK1IP1, PLEK, GNA15, MXI1, MFAP2, CHAC1, CORO1A, PDLIM5, SPINK5, OIP5, MCM3, COMMD8,
CLEC4A, MCM7, KLK8, CPOX, MTHFD1, SRC, TMEM176A, ARPP19, PDCD10, TMEM176B, GUCY1B1, CETN3, ASF1B, TPM4, SPRY1, PAK1, C1QTNF3, SLFN12, ANGPT2, DDX11, CAPRIN1, ABCC4, SLC39A6, FSTL1, CFHR2

Link: https://ncbi.nlm.nih.gov/gene/57463
